Organism: Homo sapiens
Source: Harmonizome dataset Tahoe Therapeutics Tahoe 100M Perturbation Atlas
Set type: drug perturbation
Association: gene-drug perturbation associations by differential expression of gene following drug perturbation
Measurement: gene expression by RNA-seq

Increased expression (100):
MMAB NPEPPS AKAP13 HMGA2 MAP3K2 MTUS1 RERE MAP4K4 CD44 ERRFI1 SFTPA2 INHBA RNF149 CANX SYNE2 CALU MDM2 ARHGAP5 IMMP2L SNX9 FNDC3B TRIO EFNA5 ITCH SEMA3A
RORA IGF1R ASPH LAMA4 MAP2K1 TM4SF1 GRB10 ZMYND8 BAIAP2L1 KLF5 SLMAP B4GALT5 CDK19 NAMPT TSC22D2 TAF15 ITGB1 MLLT3 GPRC5A TXNRD1 SEC31A IRS2 MGAT5 RIGI MYO10
ZMYM2 PFKFB3 FN1 PTPN12 MAST4 ARPC1B EPS8 EMP1 JARID2 CDC73 STAT1 ADAM17 MYO5B PRKCA KMT2A MBNL2 VIM MED13 HERC4 ANKRD17 ZNF638 TMEM165 ATP1B1 IQGAP1 DSPP
SBF2 HNRNPC ARHGAP21 YEATS2 ILRUN OGA CNOT2 SLC5A3 NUMB KLF6 PLAUR AREG B2M EGFR YTHDC1 COPA RTN4 USP9X ZC3HAV1 APP RAD51B LIMCH1 METTL15 ANO6 SAMD4A

Decreased expression (100):
- KRT17 (keratin 17)
- MUC16 (mucin 16, cell surface associated)
- STAT6 (signal transducer and activator of transcription 6)
- MBD5 (methyl-CpG binding domain protein 5)
- PTMA (prothymosin alpha)
- AKAP12 (A-kinase anchoring protein 12)
- POTEF (POTE ankyrin domain family member F)
- ANKHD1 (ankyrin repeat and KH domain containing 1)
- NDRG1 (N-myc downstream regulated 1)
- RPL37A (ribosomal protein L37a)
- SERPINE1 (serpin family E member 1)
- TPM4 (tropomyosin 4)
- ZBTB20 (zinc finger and BTB domain containing 20)
- USP34 (ubiquitin specific peptidase 34)
- IGFBP3 (insulin like growth factor binding protein 3)
- HSPA5 (heat shock protein family A (Hsp70) member 5)
- INPP4B (inositol polyphosphate-4-phosphatase type II B)
- RPS12 (ribosomal protein S12)
- RPS6 (ribosomal protein S6)
- RPL15 (ribosomal protein L15)
- UBE2B (ubiquitin conjugating enzyme E2 B)
- LDHA (lactate dehydrogenase A)
- ERO1A (endoplasmic reticulum oxidoreductase 1 alpha)
- AHNAK (AHNAK nucleoprotein)
- SLC38A1 (solute carrier family 38 member 1)
- TPT1 (tumor protein, translationally-controlled 1)
- TMSB10 (thymosin beta 10)
- DLG1 (discs large MAGUK scaffold protein 1)
- DOCK4 (dedicator of cytokinesis 4)
- RALA (RAS like proto-oncogene A)
- RPL31 (ribosomal protein L31)
- CEMIP (cell migration inducing hyaluronidase 1)
- RPLP0 (ribosomal protein lateral stalk subunit P0)
- ERC2 (ELKS/RAB6-interacting/CAST family member 2)
- SEPTIN7 (septin 7)
- RPS25 (ribosomal protein S25)
- SF3B1 (splicing factor 3b subunit 1)
- PATJ (PATJ crumbs cell polarity complex component)
- RPS3 (ribosomal protein S3)
- RAB6A (RAB6A, member RAS oncogene family)
- CALR (calreticulin)
- ABHD17C (abhydrolase domain containing 17C, depalmitoylase)
- RPL12 (ribosomal protein L12)
- SMG1 (SMG1 nonsense mediated mRNA decay associated PI3K related kinase)
- LPP (LIM domain containing preferred translocation partner in lipoma)
- BNIP3L (BCL2 interacting protein 3 like)
- RPS16 (ribosomal protein S16)
- TJP1 (tight junction protein 1)
- S100A6 (S100 calcium binding protein A6)
- CDC42SE2 (CDC42 small effector 2)
- PARD3 (par-3 family cell polarity regulator)
- SVIL (supervillin)
- RPL35A (ribosomal protein L35a)
- ATP2C2 (ATPase secretory pathway Ca2+ transporting 2)
- BCAR3 (BCAR3 adaptor protein, NSP family member)
- INTS6 (integrator complex subunit 6)
- MEF2A (myocyte enhancer factor 2A)
- RPL28 (ribosomal protein L28)
- RPS29 (ribosomal protein S29)
- FTL (ferritin light chain)
- BACE2 (beta-secretase 2)
- RPS17 (ribosomal protein S17)
- VCL (vinculin)
- PRRC2C (proline rich coiled-coil 2C)
- AKT3 (AKT serine/threonine kinase 3)
- EIF1 (eukaryotic translation initiation factor 1)
- SEPTIN2 (septin 2)
- ATXN1 (ataxin 1)
- NACA (nascent polypeptide associated complex subunit alpha)
- S100A9 (S100 calcium binding protein A9)
- TMOD3 (tropomodulin 3)
- SETD5 (SET domain containing 5)
- RPS20 (ribosomal protein S20)
- CAMK2D (calcium/calmodulin dependent protein kinase II delta)
- BRAF (B-Raf proto-oncogene, serine/threonine kinase)
- BHLHE40 (basic helix-loop-helix family member e40)
- AKAP9 (A-kinase anchoring protein 9)
- CEACAM5 (CEA cell adhesion molecule 5)
- RUNX1 (RUNX family transcription factor 1)
- AHI1 (Abelson helper integration site 1)
- NCOA3 (nuclear receptor coactivator 3)
- NFAT5 (nuclear factor of activated T cells 5)
- CD55 (CD55 molecule (Cromer blood group))
- GSK3B (glycogen synthase kinase 3 beta)
- RPL26 (ribosomal protein L26)
- ELF2 (E74 like ETS transcription factor 2)
- RPS27A (ribosomal protein S27a)
- SEPTIN9 (septin 9)
- HDAC9 (histone deacetylase 9)
- ACTG1 (actin gamma 1)
- CNKSR3 (CNKSR family member 3)
- HNRNPH1 (heterogeneous nuclear ribonucleoprotein H1)
- SET (SET nuclear proto-oncogene)
- PABPC1 (poly(A) binding protein cytoplasmic 1)
- RPL37 (ribosomal protein L37)
- SRPK2 (SRSF protein kinase 2)
- RRBP1 (ribosome binding protein 1)
- RNF145 (ring finger protein 145)
- HSP90AA1 (heat shock protein 90 alpha family class A member 1)
- MED13L (mediator complex subunit 13L)

Gene set: ULK-101_NCI-H2122
ULK-101 perturbation in NCI-H2122 cell line (Tahoe Therapeutics)
